# CPC013 MCF7 6H-s1175-10.0

Organism: Homo sapiens
Source: Enrichr library LINCS L1000 Chem Pert
Set type: genes differentially expressed after treatment with a drug or compound
Resource: https://clue.io/

Up-regulated or higher (53):
CDHR1, CRISP3, B9D2, PTK2B, ALDH18A1, CDC27, CD36, EML3, CEP76, CLDN7, NOP16, HSP90B1, HLTF, IDH2, RITA1, ADH5, IGFBP1, KLHL21, CUL4B, ZNF586, PRSS23, AKAP9, ERLIN1, TMT1A, IKBKE,
LAMB4, CRK, MAIP1, LOXL1, C11ORF48, RPL39L, LMF2, MBNL2, STIMATE, UBE3B, CREBL2, ASS1, ABCC2, AP2S1, DDX31, MELK, HEG1, ATP6V0A2, IGHM, CTDP1, TMEM258, DICER1, TRAPPC11, PPIG, BCAT2,
COL11A2, AURKA, HSPH1

Down-regulated or lower (41):
- ABHD2 (abhydrolase domain containing 2, acylglycerol lipase)
- ADAMTS7 (ADAM metallopeptidase with thrombospondin type 1 motif 7)
- AKAP13 (A-kinase anchoring protein 13)
- ALDH9A1 (aldehyde dehydrogenase 9 family member A1)
- APBA2 (amyloid beta precursor protein binding family A member 2)
- ARID5B (AT-rich interaction domain 5B)
- ARL6IP4 (ARF like GTPase 6 interacting protein 4)
- ASB4 (ankyrin repeat and SOCS box containing 4)
- ATP5PO (ATP synthase peripheral stalk subunit OSCP)
- ATP6V0C (ATPase H+ transporting V0 subunit c)
- ATP7A (ATPase copper transporting alpha)
- BMP7 (bone morphogenetic protein 7)
- CALU (calumenin)
- CD320 (CD320 molecule)
- CEP164 (centrosomal protein 164)
- CLPP (caseinolytic mitochondrial matrix peptidase proteolytic subunit)
- CTNNA1 (catenin alpha 1)
- CTTN (cortactin)
- CXCR5 (C-X-C motif chemokine receptor 5)
- CYLD (CYLD lysine 63 deubiquitinase)
- DDX47 (DEAD-box helicase 47)
- DNAJA2 (DnaJ heat shock protein family (Hsp40) member A2)
- DSN1 (DSN1 component of MIS12 kinetochore complex)
- ETAA1 (ETAA1 activator of ATR kinase)
- FER1L4 (fer-1 like family member 4 (pseudogene))
- GDPD5 (glycerophosphodiester phosphodiesterase domain containing 5)
- JADE2 (jade family PHD finger 2)
- KRT10 (keratin 10)
- LINC01565 (long independently transcribed non-coding RNA 1565)
- LIPA (lipase A, lysosomal acid type)
- MTCL1 (microtubule crosslinking factor 1)
- NR3C1 (nuclear receptor subfamily 3 group C member 1)
- NTRK2 (neurotrophic receptor tyrosine kinase 2)
- P2RY14 (purinergic receptor P2Y14)
- PPP1R17 (protein phosphatase 1 regulatory subunit 17)
- SMNDC1 (survival motor neuron domain containing 1)
- SPAG7 (sperm associated antigen 7)
- TMEM97 (transmembrane protein 97)
- UBR5 (ubiquitin protein ligase E3 component n-recognin 5)
- ZWILCH (zwilch kinetochore protein)
- ZWINT (ZW10 interacting kinetochore protein)
